Gene set: Ciclopirox_NCI-H596
Species: Homo sapiens
Database: Harmonizome dataset Tahoe Therapeutics Tahoe 100M Perturbation Atlas
Description: Ciclopirox perturbation in NCI-H596 cell line (Tahoe Therapeutics)
Set type: drug perturbation
Association: gene-drug perturbation associations by differential expression of gene following drug perturbation
Measurement: gene expression by RNA-seq

Increased expression (100):
GAPDH, MT2A, AKAP12, TMSB10, NDRG1, IGFBP3, PABPC1, DCBLD2, PTMA, NF1, TPT1, RPLP1, VIM, RPS3, RAD51B, RPL23, TEAD1, RPL37A, DTNA, ITGB1, BPTF, ZBTB20, ENO1, RPS6, GBE1,
TRIO, MYH9, BRD2, FN1, JUN, RUNX1, ASPH, NKD1, IGF2BP2, PITPNC1, RABGEF1, EGFR, ANKRD12, RBPJ, EXT1, RPL12, SBF2, SLC25A37, PDE4D, KMT2C, TBC1D22A, UBE2E2, BTAF1, MAGI2, VMP1,
HNRNPU, MYC, RTN4, RAB7A, PGK1, AHNAK, ERRFI1, FBXO11, KANSL1, LIMS1, RPL37, NFAT5, HIVEP2, PCBP2, EZR, MYO1E, SYT1, HSPA9, MCL1, CD55, RPL19, CTNNB1, APP, SIPA1L3, SLC38A2,
SON, ERBIN, SMAD3, LMTK2, ABTB2, MAML2, ZNF292, TBC1D8, RICTOR, NCOA3, MEF2A, HSP90AA1, SEMA3A, ERC2, FLNB, B2M, SLTM, DOCK5, PRELID2, ZFAND3, ARID4B, NAP1L1, PRKCA, TPR, P4HB

Decreased expression (100):
COL6A3, HSPA5, HDLBP, FAM13A, PLCB1, GPC6, TFG, GPHN, LYST, PDE10A, VCL, VPS13B, GOLGA4, ALCAM, POTEF, HOOK2, PDE8A, CNOT2, CXCL8, CALD1, PPP3CA, PHLDB2, ARB2A, GCLC, MBNL2,
ANXA2, TJP1, MMAB, HSP90AB1, ROBO2, FAT1, NUFIP2, ANKRD11, GARS1, SND1, UBR5, FTH1, TAX1BP1, EEF2, HERC4, STC1, RAP1B, UBE2H, RPS16, FNDC3A, APLP2, PRRC2C, INHBA, RPL35A, SCD,
CANX, FOXP1, FMNL2, ERO1A, DSCAM, JMJD1C, DOCK4, DSPP, SPAG9, PDLIM5, FTL, KMT2E, LMO7, PTPN12, SEC31A, S100A10, IQGAP1, BIRC6, AKAP9, ITGA6, TBC1D5, CDK6, P4HA1, ELL2, NIPBL,
PSD3, IGF2, IMMP2L, DDX5, HMGA2, PKM, CCNI, OGA, SQSTM1, CAMTA1, ARFGEF2, RBM39, ITCH, MYO10, HNRNPC, TANC2, USP34, AFF4, GPRC5A, KCNMA1, SEPTIN9, H3-3B, DST, SMYD3, MACF1
